# estradiol 5757 mouse GSE2195 sample 3622

Organism: Mus musculus
Source: Enrichr library Drug Perturbations from GEO
Set type: genes differentially expressed after treatment with a drug or compound
Resource: http://www.ncbi.nlm.nih.gov/geo/

Up-regulated or higher (328):
5730408K05Rik, Ackr3, Acta1, Actg1, Actg2, Actn1, Actn4, Actr3, Adh1, Adrm1, Agpat5, Aimp2, Alad, Aldoa, Alpl, Ankrd46, Anxa2, Anxa3, Arf1, Arf4, Arfgap2, Arhgdia, Arpc1b, Arpc2, Arpc3,
Atf4, Atp1a1, Atp5c1-ps, Atp6v0c, Banf1, Bcat1, Bmi1, Brk1, Bysl, Bzw1, Bzw2, C3, Ca2, Calu, Cct3, Cct4, Cct7, Cct8, Cebpb, Cebpd, Chd4, Ckb, Clptm1l, Cltc, Cnih1,
Cnn1, Col4a1, Col4a2, Col6a1, Col6a3, Cops6, Cox5b, Cox6a1, Creld2, Csrp1, Cstb, Ctla2a, Ctps1, Ctsb, Cyc1, Cystm1, Dcaf12, Ddb1, Dio2, Dnajb11, Dscaml1, Dstn, Dynll1, Eif1, Eif1a,
Eif2s1, Eif2s3x, Eif3b, Eif3d, Eif3j1, Elavl1, Elf3, Eln, Emg1, Emp1, Eng, Eno1b, Erh, Errfi1, Ezr, F3, Fam98a, Fbln2, Fkbp11, Fkbp1a, Fkbp2, Fkbp4, Flnb, Fos, Fpgs,
G6pd2, G6pdx, Gadd45a, Gadd45g, Gapdh, Gar1, Gas6, Ggta1, Gja1, Glipr2, Glrx3, Gm11353, Gm11847, Gm7334, Gng12, Gng5, Gorasp2, Gps1, Gpx3, Gsk3a, Gspt1, Hba-a1, Hbb-b1, Hbb-b2, Hdlbp,
Hif1a, Hnrnpd, Hnrnph1, Hsd17b11, Hsp90aa1, Hsp90ab1, Hsp90b1, Hspa4, Hspa5, Hspa8, Hspa9, Hspd1, Hspe1, Hsph1, Htra1, Iars1, Ier2, Ier3, Igf1, Isoc1, Isyna1, Itgb1, Jagn1, Jtb, Jund,
Klf4, Klk1b9, Krt7, Lamc2, Laptm4a, Lcn2, Ldha, Lgals1, Litaf, Lrrc59, Ly6a, Macf1, Manf, Mbnl1, Mcfd2, Mdh2, Mfge8, Midn, Mogs, Morf4l2, Mrfap1, Mrpl52, Mrps34, Msn, Mt2,
Mtch2, Mug3-ps, Myadm, Myh14, Myh9, Myl12a, Nab2, Nars1, Ndufa11, Ndufb5, Nhp2, Nomo1, Nop2, Nop58, Npm1, Nucleolin, Ogn, Ostc, Pabpc1, Pabpc4, Padi1, Padi2, Pcbp1, Pcp4l1, Pdia3,
Pdia4, Pdia6, Perp, Pgk1, Pja1, Plet1, Plk2, Pno1, Pnp, Polr2l, Ppa1, Ppia, Ppid, Ppp1r14b, Prmt1, Psma2, Psma3, Psma6, Psmb3, Psmb6, Psmc2, Psmd1, Psmd12, Psmd4, Psmd6,
Psmd7, Ptp4a1, Ptpn1, Pum3, Rabggtb, Rac1, Ramp3, Ran, Ranbp1, Rars1, Rasd1, Rbm17, Rbm3, Rnf10, Rpl18, Rpn2, Rps15a, Rps19, Rps6, Rrbp1, Rrs1, Sdc4, Sec11a, Sec13, Sec61a1,
Sec61b, Sec61g, Selenot, Septin2, Septin9, Serp1, Serpinh1, Sft2d1, Sgk1, Slc25a39, Slc25a4, Slc35b1, Slc39a1, Slc39a7, Slc3a2, Smdt1, Smoc1, Snai2, Snd1, Snrpd2, Snu13, Snx3, Socs1, Socs2, Sox18,
Spcs2, Sprr1b, Sprr2f, Sprr2g, Sprr2i, Sprr2j-ps, Spsb1, Sqle, Srm, Srp9, Srsf2, Srsf6, Ssr2, Ssr3, Ssrp1, Stat5a, Stk40, Sumo3, Surf4, Tacstd2, Tagln, Timm17a, Timm23, Tiparp, Tm9sf1,
Tmed10, Tmed2, Tmed7, Tmod3, Top1, Tpm4, Tram1, Tsr1, Tuba1c, Tubb6, Twist2, Txndc5, Txnl4a, U2af1, U2af2, Uba1, Uba5, Ubb, Ube2r2, Ugdh, Uqcrq, Utp4, Vapa, Vcp, Wdr77,
Xbp1, Yipf5, Ywhag

Down-regulated or lower (272):
Acaa2, Acta2, Actb, Adgrl1, Agrn, Akr1a1, Aldh2, Anapc5, Anxa6, Apcdd1, Apoe, App, Aqp1, Arf5, Arhgef25, Arl2bp, BC094435, Bgn, Bpifb1, Brox, C78339, Cacnb3, Calb1, Calm2, Calm3,
Capn1, Ccl21a, Ccnb2, Cd24a, Cd99, Cdc20, Cebpa, Cfl1, Clec11a, Clic4, Cnn3, Cog6, Col15a1, Col1a1, Col1a2, Col3a1, Col5a2, Cox7a2l, Cpe, Crip1, Crtap, Csnk1g2, Cst3, Ctdsp2, Ctnnb1,
Ctsf, Cyb5r3, Dbp, Dcn, Ddah2, Dek, Dennd2b, Dmpk, Dock9, Dpt, Ech1, Eef1a1, Eef2, Lbp, Eid1, Eif4a2, Enpp2, Erdr1x, Ergic3, Ethe1, Fmo1, Fscn1, Fxyd1, Fzd2, Gabarapl1,
Gas1, Gm10845, Gm15772, Gnas, Gnb2, Gpc3, Grcc10, Gstm1, Gtf2i, H19, H1f0, H1f2, H2ac6, H2az2, H3f3b, Hadh, Hdac5, Hdc, Hmgb3, Hoxa11, Hsd17b10, Hspg2, Dap, Id2, Id4,
Idh2, Ifitm3, Igfbp3, Igfbp4, Igsf8, Inppl1, Islr, Itm2b, Bri3, Kctd12, Kdelr1, Laptm4b, LOC67527, Lsp1, Ltbp4, Lum, Ly6e, Maf1, Maged2, Map1lc3b, Marcks, Marcksl1, Marveld1, Mbtps1, Mdk,
Mela, Mfap2, Mgp, Mmp14, Mrc2, Msx1, Psap, Mxd4, Myh11, Mylk, Naxe, Ndp, Nedd4, Nfic, Nfix, Nisch, Nop53, Npnt, Nr1d2, Nrep, Nsa2, Nt5dc2, Numa1, Nutf2, Palm,
Pcdhga10, Pcolce, Pcp4, Pdcd4, Penk, Pgrmc1, Phpt1, Pkdcc, Plac8, Plp2, Pls3, Pltp, Pnrc2, Polr2m, Postn, Psd, Ptch1, Ptma, Ptms, Ptov1, Rabac1, Rack1, Rad21, Ramp1, Rarres2,
Reck, Rere, Retreg2, Rin2, Rmnd5a, Rnase4, Rnasek, Rnaset2a, Rnf167, Rpa1, Rpl10, Rpl10a, Rpl13, Rpl19, Rpl21, Rpl22l1, Rpl23a, Rpl27a, Rpl27a-ps4, Rpl28, Rpl3, Rpl36, Rpl37, Rpl37a, Rpl41,
Rpl5, Rpl7, Rpl7a, Rplp0, Rplp1, Rps16-ps2, Rps17, Rps18-ps6, Rps2, Rps23, Rps24, Rps27a, Rps28, Rps3, Rps3a1, Rps5, Rps7, Rpsa-ps10, Rsph3b, S100a10, Scarb1, Scx, Selenoh, Serinc3, Serping1,
Sesn1, Sfrp2, Sgce, Sh3bgrl, Slc6a9, Smc4, Smtn, Sox17, Sox4, Sparc, Sparcl1, Spock2, Sprr2e, Sptbn1, Add1, Ssbp2, Stmn1, Sun2, Tcf12, Tcf19, Tcn2, Tgfbi, Tgif1, Thbs3, Thy1,
Tkt, Tle5, Tmem119, Tmem123, Tmem176b, Tmsb10, Tmsb4x, Tnxb, Tpt1, Trio, Tsc22d1, Tuba1b, Txnip, Ubc, Vkorc1, Wdr6, Wfdc2, Wls, Ybx1, Ypel3, Zbtb20, Znrd2

Study: GSE2195
